# LJP006 HS578T 24H-CGP-60474-10

Organism: Homo sapiens
Source: Enrichr library LINCS L1000 Chem Pert
Set type: genes differentially expressed after treatment with a drug or compound
Resource: https://clue.io/

Up-regulated or higher (169):
CXADR, PDE9A, PRSS16, S100A8, KCNJ2, ADH1B, PERP, EXPH5, FRY, ERBB4, TUSC3, CTSV, DUSP4, IL17RB, MAN1A1, COL11A1, EML1, FGFR3, MFAP5, FOS, FCER1G, ASPN, KIF5C, SERPING1, SFRP4,
MMP9, CADM1, NR4A1, NOX4, RAB25, ST6GALNAC5, TFPI, LTBP1, RNF144A, HIP1, PTGDS, BLNK, LCN2, RBP4, CYP26A1, HMGN4, NUP210, CCN2, ZNF91, COBLL1, FOSB, WT1, PLLP, CTSS, CFLAR,
IL18, F11R, AIF1, TGFA, SCNN1A, ADI1, HLA-DQA1, HLA-DPA1, ALDH5A1, CD84, PRKCQ, LOC100505650, NMU, HOXD1, CAMP, OMD, S100A9, NR4A2, WASF1, SPINT1, MOXD1, IL13RA2, AOX1, PLA2G2A, ADIRF,
ITM2C, AQP1, TYROBP, EPHX1, SLC39A4, PDZD2, ALOX5, AIDA, FYB1, CLIC2, SORL1, IFITM1, RARRES2, CPVL, SULF1, DENND1B, SPON1, GUCY1B1, CPE, EGF, COL4A5, PGGHG, IL7R, GNAI1, EGFL6,
CD4, TWIST1, LST1, CA11, NINJ2, FBLN1, ATF3, FGL2, STXBP2, CFI, MUC16, FCGR2C, EGR3, ASS1, HGF, MXRA5, PLBD1, KNG1, HRG, ARRB2, RNF130, CD9, ITM2A, CFB, SELENOP,
GUCY1A1, SERPINF1, CILP, STAP2, SERPINA1, WNK1, C7, ARG2, CD3D, RAPGEF5, ALDH6A1, TRBC1, IL1R1, TCTN1, MAOA, ST18, EGR1, VAV3, SERINC5, SOD2, TSPAN7, IDO1, DPT, CLEC7A, PTGS2,
TF, ZNF423, CD2, XIST, CAPN1, FZD5, LAMP3, F13A1, VNN1, FPR1, AQP3, GPNMB, CLEC10A, BCL11A, BTG2, C3, TPD52L1, COLEC11, ZNF331

Down-regulated or lower (78):
- ADGRG2 (adhesion G protein-coupled receptor G2)
- AKR1B10 (aldo-keto reductase family 1 member B10)
- ALCAM (activated leukocyte cell adhesion molecule)
- ALDH3A1 (aldehyde dehydrogenase 3 family member A1)
- ARHGAP29 (Rho GTPase activating protein 29)
- ARHGEF2 (Rho/Rac guanine nucleotide exchange factor 2)
- ARMCX6 (armadillo repeat containing X-linked 6)
- BASP1 (brain abundant membrane attached signal protein 1)
- BLMH (bleomycin hydrolase)
- BLVRA (biliverdin reductase A)
- BTG1 (BTG anti-proliferation factor 1)
- CALML5 (calmodulin like 5)
- CCNA2 (cyclin A2)
- CD164 (CD164 molecule)
- CDC20 (cell division cycle 20)
- CLTA (clathrin light chain A)
- CLTC (clathrin heavy chain)
- CSE1L (chromosome segregation 1 like)
- DDIT4 (DNA damage inducible transcript 4)
- DNAJB1 (DnaJ heat shock protein family (Hsp40) member B1)
- EPS8 (EGFR pathway substrate 8, signaling adaptor)
- FABP7 (fatty acid binding protein 7)
- FOSL1 (FOS like 1, AP-1 transcription factor subunit)
- FZD7 (frizzled class receptor 7)
- G3BP1 (G3BP stress granule assembly factor 1)
- GABRP (gamma-aminobutyric acid type A receptor subunit pi)
- HMGCS1 (3-hydroxy-3-methylglutaryl-CoA synthase 1)
- HMOX1 (heme oxygenase 1)
- HOXC6 (homeobox C6)
- HSPA8 (heat shock protein family A (Hsp70) member 8)
- IDI1 (isopentenyl-diphosphate delta isomerase 1)
- IGKC (immunoglobulin kappa constant)
- IGKV1-5 (immunoglobulin kappa variable 1-5)
- JCHAIN (joining chain of multimeric IgA and IgM)
- KIF20A (kinesin family member 20A)
- KRT15 (keratin 15)
- KRT6B (keratin 6B)
- LASP1 (LIM and SH3 protein 1)
- MAPRE1 (microtubule associated protein RP/EB family member 1)
- MARCKS (myristoylated alanine rich protein kinase C substrate)
- MARCKSL1 (MARCKS like 1)
- MCAM (melanoma cell adhesion molecule)
- MIA (MIA SH3 domain containing)
- MKNK2 (MAPK interacting serine/threonine kinase 2)
- MMP7 (matrix metallopeptidase 7)
- MYBPC1 (myosin binding protein C1)
- NRIP3 (nuclear receptor interacting protein 3)
- NUP62 (nucleoporin 62)
- PACSIN2 (protein kinase C and casein kinase substrate in neurons 2)
- PCNA (proliferating cell nuclear antigen)
- PHLDA1 (pleckstrin homology like domain family A member 1)
- PLIN2 (perilipin 2)
- PLK1 (polo like kinase 1)
- POU2AF1 (POU class 2 homeobox associating factor 1)
- PSMG1 (proteasome assembly chaperone 1)
- PTX3 (pentraxin 3)
- RAE1 (ribonucleic acid export 1)
- RASA1 (RAS p21 protein activator 1)
- SLC16A3 (solute carrier family 16 member 3)
- SMAD3 (SMAD family member 3)
- SOX9 (SRY-box transcription factor 9)
- SRC (SRC proto-oncogene, non-receptor tyrosine kinase)
- SRGN (serglycin)
- TCN1 (transcobalamin 1)
- TIPARP (TCDD inducible poly(ADP-ribose) polymerase)
- TM4SF1 (transmembrane 4 L six family member 1)
- TNC (tenascin C)
- TRAM2 (translocation associated membrane protein 2)
- TRAPPC3 (trafficking protein particle complex subunit 3)
- TUBB (tubulin beta class I)
- TXLNA (taxilin alpha)
- TXNRD1 (thioredoxin reductase 1)
- TYMS (thymidylate synthetase)
- UBE2C (ubiquitin conjugating enzyme E2 C)
- UBE2S (ubiquitin conjugating enzyme E2 S)
- UCHL1 (ubiquitin C-terminal hydrolase L1)
- WASHC4 (WASH complex subunit 4)
- XBP1 (X-box binding protein 1)
